# RBAK

Organism: Homo sapiens
Source: Harmonizome dataset CM4AI KOLF21J CRISPRi Gene Perturbation Atlas
Set type: gene perturbation
Association: gene-gene perturbation associations by differential expression of gene A following perturbation of gene B
Measurement: gene expression by RNA-seq

RB-associated KRAB zinc finger. This gene encodes a nuclear protein which interacts with the tumor suppressor retinoblastoma 1. The two interacting proteins are thought to act as a transcriptional repressor for promoters which are activated by the E2F1 transcription factor. This protein contains a Kruppel-associated box (KRAB), which is a transcriptional repressor motif. Read-through transcripts that include exons from the downstream gene LOC389458 are expressed from this locus. [provided by RefSeq, Mar 2011] (NCBI Entrez Gene Database, 57786)

Increased expression (232):
UGT1A8, ANKRD34A, BRINP3, TDRD9, SMIM5, CPB2, TTLL8, NUDT18, LONRF2, S100A5, GIMAP4, FLI1, MFAP5, PDYN, TM4SF5, GRXCR2, ZBTB42, CLEC19A, SLC25A41, ZNF560, C6orf58, GFAP, WNT8B, RFX6, NPC1L1,
ICAM4, CACNG3, LPA, LANCL3, NKPD1, OR10G4, GRAP2, CYP2W1, AMPD1, RNASE2, TIE1, BRICD5, TRPC5OS, JCHAIN, KLLN, XCL1, ETV7, OR2B11, FAM181B, GAD2, OR14A16, TMA7B, AVPR1B, LTB4R2, GPR33,
FMOD, PDC, OR52E5, CMKLR1, CD70, CLEC6A, YIPF7, ZAR1, DDC, SMIM43, ARMH2, CFAP157, CBLIF, ANKRD40CL, PLAAT2, SMIM38, RAB6D, VSIR, PRDM6, HNF1B, TMEM95, SLC35D3, OR2A7, OR2A2, NRN1,
FOXL1, PDE6C, BTN3A3, SLC5A1, TRIM60, VSX2, OR8D4, LTK, ROPN1, ZNF257, TLR6, PDZK1IP1, OR2A12, SLC22A25, OLAH, SCN10A, CD19, CAPSL, MUCL1, CGB7, GABRR2, EOMES, DDI2, PAGE4, C16orf78,
COX7B2, CYP4F22, SLC52A1, NPY2R, ADAM2, TTC24, LCN1, TEX26, DQX1, WNT10B, EVPLL, PLA2G2C, NXF2B, TRIM7, PSG8, PHGR1, STX11, SOSTDC1, TMEM31, OR13G1, ACSBG2, ITGB7, CDRT15L2, HRCT1, IL19,
SYNPO, TAT, OR52K1, CCDC27, LCNL1, MT1A, TBC1D28, TOPAZ1, CCL25, CCL27, FCN3, HLA-DQB2, IL17REL, CMTM5, DYTN, BMX, SLA2, GALNTL5, CT55, CYP2C19, SHOX2, DEFB4A, LRRC36, MZB1, AMER2,
GJC2, GH1, NUTM2F, GALNT9, TMEM220, RPL9, MAN2C1, BCAM, ZNF750, RUNX1T1, ALG5, FAM13A, TRAM2, ANXA7, SH3BGR, EIF4G1, RNASEH2A, MCM6, LGALS9, ITGAL, KISS1R, PROB1, SERPIND1, RNASE1, ERLIN1,
LRRC61, LMX1A, SNX8, SLC9A1, AMER1, TMEM130, RAB13, FANCF, RPL12, FMO3, HPX, REEP5, TNFAIP2, SCAI, LRRC8B, IKZF2, TAMM41, SWAP70, CPLX2, PYROXD1, TSC22D4, MPHOSPH10, TPM2, METTL18, MARCHF5,
UCMA, SHMT1, SLIRP, ZIM3, SARS1, ZDHHC6, LAMA4, ZDHHC11B, MAOB, SPATA18, YWHAB, KARS1, SRRM3, MCM9, TIMM44, TRIM68, KIFBP, KIF26B, GALK1, GTF2IRD1, YARS1, GNMT, UPK3BL1, CIRSR, USP21,
ARMH3, TMEM164, FBXL14, BUB3, RAPGEF1, DEXI, FAM234B

Decreased expression (108):
IL18R1 IZUMO4 SCG2 ASAH2 PNMA5 C19orf84 WBP2NL BPIFC GPR26 ALPK2 GCKR BAAT DBH PCDHGA11 CD164L2 SHE PANO1 FAM43B GFI1B MISP3 CLDN18 RNGTT SLC2A5 TMEM40 RAB36
TUBA4B OVOL1 EXTL1 SLC9A2 CTAGE9 FBP1 CCDC177 SHC2 MGST2 WAPL ANKRD31 NOL3 BOLA2B SPC25 ZBTB24 EXOC4 NT5DC1 SNCAIP SEZ6 TOR1A NPC2 SNX19 PWWP3A RLIM SNX27
DDX60L CHRNA10 NME5 ATP5MGL GRM2 ZNF285 TOMM22 TTLL5 POR TAB1 ZNF48 COX6B2 PRXL2B COA6 SLC24A4 PIGX TYRO3 CCS ATG4A APH1B ANKRD37 GOLGA6L10 SPON2 ADGRE5 ID4
HSD17B3 GNRH1 CCDC158 LRRK2 UBQLN2 RASD1 AGBL2 TLN1 TTC9C RNF103 NPR1 TCF7L2 ZNF512 KLHL15 AATF MCM3AP ZNF444 TAF13 VPS13D GCLC SPINT1 RAB15 TEX15 TOP2B PLEKHG1
GATB PBX1 DDAH2 TMEM59 ACP2 ADCY2 C14orf39 LIN54
